Gene list: CDK11A
Species: Homo sapiens
Database: Harmonizome dataset LINCS L1000 CMAP CRISPR Knockout Consensus Signatures
Description: cyclin-dependent kinase 11A. This gene encodes a member of the p34Cdc2 protein kinase family. p34Cdc2 kinase family members are known to be essential for eukaryotic cell cycle control. This gene is in close proximity to CDC2L1, a nearly identical gene in the same chromosomal region. The gene loci including this gene, CDC2L1, as well as metalloprotease MMP21/22, consist of two identical, tandemly linked genomic regions, which are thought to be a part of the larger region that has been duplicated. This gene and CDC2L1 were shown to be deleted or altered frequently in neuroblastoma with amplified MYCN genes. The protein kinase encoded by this gene could be cleaved by caspases and was demonstrated to play roles in cell apoptosis. Many transcript variants encoding several different isoforms have been found for this gene, but the full-length nature of only two have been determined so far. [provided by RefSeq, Jul 2008] (NCBI Entrez Gene Database, 728642)
Link: https://ncbi.nlm.nih.gov/gene/728642
Set type: gene perturbation
Association: gene-gene associations by differential expression of gene A following perturbation of gene B
Measurement: gene expression by L1000 assay

Increased expression (250):
PFKFB3 JMJD6 SPRR3 GAS1 SFRP1 CXCL12 MAP7 KRT23 RCAN1 KLF6 KRT19 KRT15 THBS2 EIF5A DDX21 UBR5 CCN2 F3 COL10A1 PXDN DSP BHLHE41 CHP1 AEBP1 BLNK
ASPH TPBG CRABP2 AREG G0S2 SERPINA5 NFKBIE PNN RBM34 HSPA6 CTSZ CA2 INSR RIPK2 AKR1B10 IL6ST CCNA2 SCGB2A2 KHDRBS3 SLC2A3 TNC ANXA1 SGCE MCM2 GLDC
RBM25 MFAP5 FGF1 UGT2B28 KRT14 CRYAB CDH1 DNAJA1 PMAIP1 ASPN YIPF5 KRT13 GBP2 MBD2 PDE4B SAT1 EFHD1 MXRA5 ATF3 PDGFD AZGP1 TNFAIP3 ST3GAL1 TFF1 PROM1
BBOX1 CAST AHNAK MYOF CLTB TCP1 MMP11 SFRP4 CDV3 PITX1 DUSP1 KLK6 EIF4A3 TRPS1 CTNNB1 SERPINB5 ACAA1 NOLC1 SRSF5 MRPL18 FABP4 TGIF1 S100A7 ZNF165 REEP5
ISG20 BRD2 HSPA1A OSTF1 TCERG1 EIF5 ZNF207 CXCL8 HSPH1 NHERF1 GABRP XPO7 AZIN1 MAPT RGS1 BAG3 PRNP PSCA TGFBR2 ETS1 THBS4 PRRG1 RBM39 SULF1 OXTR
EIF6 IER5 PCDH9 PLS3 CASK HMGCS2 ME2 ADAM28 NINJ1 HSPD1 COG7 OGA MAFF FMO2 RSRC2 MCL1 IFRD2 KLK10 TFDP1 HNRNPL CFDP1 PER1 BDH2 BAMBI CYB5R2
PODXL CASP2 RGS16 GRAMD2B SGK1 PGAM1 PNISR SPRR1A ATP6V1C1 RHCG NUTF2 ACKR3 JPT1 IFNGR1 CX3CL1 MT1X CLDN8 MTCH1 PI3 HSPA2 KRT5 ADM RGS5 ESR1 CLDN7
PEG10 GLT8D2 SPRY4 ELL2 BTG3 CD81 PUF60 ROPN1B LRRFIP1 EMC2 CXCR4 SERPINB1 ZNF706 TRIM29 SCGB2A1 B3GNT2 XIC U2AF1 CBFB ESRP1 DSG3 CSRP2 COL11A1 AHSA1 YWHAZ
SRPX2 SLC1A1 DNAJB4 MAP1LC3B EPS8L2 TSC22D3 SCPEP1 SS18 HNRNPAB TFF2 ABHD4 SUPV3L1 GREM1 GCH1 TFAP2C NASP FKBP5 EPS8L1 SLC67A1 PDGFRL NT5E TAGLN NXF1 KRT6B TMEM45A
CDK9 RASSF1 SLC9D1 HSP90B1 RARRES1 GOLGA8A SLC25A32 GAA PALLD PPP2CA CARHSP1 NPY1R HSP90AA1 STC1 CLIC4 DEFB1 PDK4 TRAK1 IDI1 GRPEL1 ALB AGPS EBNA1BP2 CD14 DMTF1

Decreased expression (249):
NFATC3, JCHAIN, RPS4Y1, PCP4, GAPDH, OLFM4, LGR5, IFI44L, HOPX, ISG15, CYP1B1, DMBT1, DEFA5, NMU, DCLK1, TMSB15A, FKBP1B, SFTPB, CASP10, MAOA, SRGN, IFITM1, ABCC4, KDM5D, HBD,
NEFH, RNASE1, TPSAB1, PRDX2, REG3A, AKR7A2, HBB, SCGB1A1, SLC25A6, DEFA6, EPHB2, PENK, CHKB, PRUNE2, CRYM, TMEM14B, FGFR1, IFI44, CHN2, KLK2, PLD3, LAMP3, PLBD1, DNAJA3, USP18,
IFI6, HNMT, CAMKK2, GALC, MANSC1, ID1, IGFBP2, ALDH1A2, PIP5K1B, CHI3L1, TIMM9, MMP1, DEGS1, ACP3, POLR1D, COCH, SFTPA2, CIT, DNM1L, PFDN4, RXRA, PRAME, GPM6A, ANO10, PLA1A,
CDC42EP3, MX1, OAS2, PKIA, EIF1AY, TCEAL1, ATP8A1, SOCS1, SLC37A4, THAP12, ABCG1, CLGN, DAPK1, TNFSF10, GNG10, TIMP1, CD46, ALOX5, LMO3, H2AC25, KLK3, ADRA2A, NUDT4, CHST2, NUCB1,
FASN, KAT2B, SETMAR, PLA2G7, ALAS2, IL13RA2, TKTL1, PTP4A3, EPHA4, PPP3CB, SFTPD, GARS1, FGR, AQP4, MPP1, BTBD3, TGFBI, CSGALNACT1, AKR1C3, SLN, FABP6, ENC1, ADI1, EIF2AK2, FEZ1,
AQP1, RERE, ZBTB18, DSC1, CLCA1, ASS1, ARL2, LGALS1, SUV39H1, CD40, SPAG16, KCND3, TMC5, IFIT5, LPCAT1, ICAM2, TP53I11, RNF167, FGFR3, DEPP1, ASNS, LTF, DESI1, DPM3, ARL4A,
CSF2RB, COXFA4, AQP9, FCER2, RACGAP1, MSMB, CAMK1, TESC, WIF1, ELOVL4, NEUROD1, NDP, PPARG, XK, SLC3A1, MYCL, REG1B, CYP4B1, QPCT, TRIM68, DEFA4, RPS6KA2, ZNF124, TAL1, ADO,
MID1, BANK1, CPA3, REG1A, NIBAN1, KRT1, NRIP1, ELOVL5, RNF43, PLAGL2, ZIC1, UXT, IFIT1, PLA2G2A, PLCB3, CDKN2C, DACH1, GANAB, TGM2, MAGED1, NDUFB1, BCL2L1, GGT1, SHROOM2, ADARB1,
MICAL2, C4BPA, NPY, TMEM106B, OAS3, ODC1, SCAND1, PLP2, GNAS, PTK2B, SMYD3, CHMP3, ACSL5, PLCB1, CADM1, SLC25A14, DNMBP, GSTT1, CFTR, PAGE4, SGMS1, EPS8, ANGEL2, CPS1, EIF3L,
HIC2, HSDL2, P4HB, ARL5A, PPP2R3C, NEO1, RFK, TRAPPC3, BIN1, PXMP4, SIDT2, SSX1, PPM1H, TATDN2, SCG5, LAMC1, DYSF, DVL1, SRP9, UQCR11, CTSH, SFTPC, PRKCB, ATP11B
